# Chlorinated Retardants Tris Phosphate GSE109463 1

Organism: Homo sapiens
Source: Enrichr library RNAseq Automatic GEO Signatures Human
Set type: genes differentially expressed between conditions of a GEO RNA-seq study

Up-regulated or higher (250):
VDAC2, BPIFB2, STAT5A, ST3GAL3, CEBPG, SACK1G, DOP1B, LGALS3, PDLIM4, ARL8A, TSKU, MTHFD1L, IGFBP1, BSN, PTP4A3, NCOR2, CDC42BPB, CACNA1H, SGK3, QSOX1, ALDOC, CDT1, CBS, EIF1, GRINA,
AGPAT2, GRB10, SERTAD2, FNBP1, LOXL4, GAPDH, PLXNA2, ITPRIP, FHL2, ATRN, GRAMD4, CEMIP, BHLHE40, GAB2, SRCIN1, EPN1, TMC8, FHIT, ORAI3, PCK2, TRIB3, ACTMAP, MSH3, BEAN1, PLEC,
SPIRE2, GPC3, PWWP2A, RASSF5, PYROXD2, PPP1R3G, TFF1, RP11-403F21.4, H6PD, POLR1E, SLC13A5, F7, NCMAP, VLDLR, FOXO1, TLE1, H1-0, KLHDC7B, RALGAPA2, LONRF1, SBF2, FUT4, SH3TC1, HHEX, C8orf33,
AOC4P, PCOLCE, TOMM20, TMC6, ZAP70, RIN2, GGT5, PIK3CD, SHANK2, SH2B3, EP400, TCF23, TMEM45B, ESPN, CPNE2, BBC3, ITPRIPL1, RHOF, AFAP1, CHCHD10, RP11-61L23.2, PLCH2, ALDH6A1, CCR6, PDLIM2,
YARS1, SLC38A3, VEGFA, KCMF1, PPFIA4, LOX, STK24, KLF13, TPRN, IL6R, CACNA2D4, ZFP36, ACTG1, HGSNAT, B4GALT1, SLC7A2, HPN, GPRC5A, SLC51A, IGSF1, LRRC3, CARD10, SLC5A6, FBXO17, RAPGEF1,
TIMM9, TESK1, TNS1, AC009950.1, MOGAT3, SORL1, PDGFA, SLC22A15, IL4R, LSP1, RNF169, MISP, EMP2, MED15, CBX5, GRK2, ISG20, TPPP2, STC2, ABLIM1, SIK1, SEMA3G, SMG1P1, C5AR1, FAM231D,
YEATS2, LMTK2, MYO10, NKIRAS2, PROSER2, CDH1, MOCS1, SERPINC1, PLEKHA2, NLRX1, IDS, LATS1, AKNA, DUSP5, SOAT2, SLC7A1, DENND1A, PPP1R15A, ASNS, HKDC1, GRAMD1A, AXIN1, ARFGEF3, TLX2, ZHX2,
NLRP12, SMAD9, SEC14L6, AGO2, RP11-295K3.1, MFHAS1, MFNG, DUXAP8, PHC1, OSBPL10, SCAF8, ZDHHC7, DLL4, RAB20, RHBDD1, HEY1, GTF2IRD2, NBPF1, RHPN2, ACVR2B, SQOR, TCF20, DUSP1, JAG1, NFIL3,
PDGFB, PTPRN2, COX5A, RIPOR1, CSNK2A2, PTPRH, CCNI, AGXT, DNAH17, CCT6B, PAEP, PHETA1, PDPK1, OXA1L, IL1RN, MOB3A, WNK4, SLC25A5, SLC7A5, ZNF764, ANGPTL2, DDIT4, ELF3, MIXL1, FBXL16,
RBKS, SYNE3, TSPAN14, SLC25A25, FARP1, ERN1, GOLGA6L10, TMC7, FOXN3, KRABD4, SCN1B, NAV2, SERPINE1, GSE1, ZNF395, RP11-438J1.1, MAPK13, DHRS3, CNNM4, MAGI2, NAGS, GOLGA2P7, SUSD2, PALM2AKAP2, RBMS1

Down-regulated or lower (250):
LPIN3, CREB3L3, TYW3, FASTKD3, UROD, CAMK2D, IER5, EEF1E1, COL27A1, TTC1, BTN2A2, GPRASP3, RHOBTB1, HSPH1, CNNM1, ANK2, GNAI2, ABITRAM, GDNF, SLC12A4, C3orf38, LYVE1, MT1G, MINPP1, USP15,
SPINK1, SNRPA1, KDELR3, RFX5, MED31, RABL3, RARRES2, EDA2R, ACSM2A, AHI1, CHST9, SOX6, SERPINA7, STX16-NPEPL1, ARHGAP26, RIGI, RPL26L1, TRAPPC13, CHST12, SYTL2, MRM3, ERCC8, LCA5, SLC35B3, AP1G2,
NAPB, LUC7L3, CAPRIN2, PLPP3, TTPA, HSD11B2, CENPE, FAAP24, ETNPPL, ACAP3, CENPW, NUCB2, TBC1D3I, MAGOHB, GMNN, CTD-2192J16.17, CCAR1, TMED6, GSTA1, ACOT13, S100A3, TM2D2, SCN1A, FABP5P7, MBOAT4,
ZNG1E, SESN1, CDH16, UGT2B4, TSPYL4, SCHIP1, COL4A5, DDX52, DKK1, SLC38A11, HSP90AA1, ATP10D, RP11-176H8.1, ACSM3, COMMD3-BMI1, ENY2, RP11-321N4.5, JADE2, DGKK, ACE2, C7, CLIP4, MRPL46, HSPE1, KLHDC7A,
ODAM, TEPSIN, DYNLT1, PSMD11, SPTSSB, TSPAN8, PNN, ALG1, AP000295.9, TMEM138, ANGPTL1, ARMCX6, SPRTN, KLHL18, HNRNPA1P54, ATRX, CACYBP, AQP7P1, SDCBP, GBP2, TIGAR, LSM3, DTX3, GLA, ANAPC13,
HYLS1, RPL12P14, DHX15, DPP4, PSMA4, ALDH1A1, FADD, L3HYPDH, RSRP1, HSPA1A, EGR1, RAB31, AFP, UGT2B11, CTNNAL1, USF1, CYP27B1, RPS27L, PNISR, RP11-423H2.1, FGB, DAAM1, ACTA2, NOAZFP, ELF5,
FAS, ZNF587B, TGIF2-RAB5IF, CHORDC1, RGS2, TRIM41, KHDC4, UBA3, TMED3, TENT5A, FAM111A, FDXR, CPB2, VDAC3, ZNF114, PSPC1, ABCD3, DAD1, LIPC, GLP2R, GSTT4, AKR1C3, IFI30, USPL1, PIK3AP1,
DDX3Y, ERP27, CKS2, BEND3P3, TEAD2, ZNG1F, RP11-134E15.2, SPP1, SPTLC3, CDC123, EDRF1, PRRG4, ACSM2B, UNC5CL, CNPY4, HMGN3, AOC2, BLOC1S1, CLDN19, HIF1A, ARSI, HSD3B7, NLRC5, CENPT, IL17RB,
B3GLCT, PLEKHA5, ARHGEF25, PIK3R1, TRAPPC3, STX1B, USP47, SMAGP, PLA2G2A, GFUS, HPX, CETN2, METTL3, DBF4B, F11, SGK1, GSAP, SNURF, RP11-949J7.8, ARL6IP5, TAP1, LGALS4, PIWIL2, HP, TNFRSF19,
RP11-762I7.5, GSTA2, ZNF563, FAM53C, MR1, INPP5J, SF3B1, RP11-407N17.3, CSRP1, FRMD3, BTN3A3, VAMP1, PTS, ZWINT, ANKRD65, DNAAF10, RHEBP2, MORF4L2, EGFL8, PLAU, NAT1, RP1-152L7.5, NCAPD2P1, ALB, DPEP1

Study: GSE109463
